Organism: Homo sapiens
Source: CM4AI KOLF21J CRISPRi Gene Perturbation Atlas, Harmonizome

Up-regulated genes (208):
ASB4, LGI1, ENPP3, ERMN, DRICH1, LPAR6, APOA5, SCML2, BTC, SLC6A12, CXorf65, GPR55, ALX3, ZNF843, CLEC7A, USP50, TOPAZ1, WFDC13, CPLX1, HHLA2, PFN1, ACVRL1, DGAT2, TREH, BARHL1,
TAS2R19, FGF9, TUBA3E, STK32B, CELA3B, EHF, GJA3, CD34, SPHKAP, ST18, NCK1, CCDC142, CD200R1L, HEMGN, AQP8, LY6G6C, TNFSF10, OR52K2, IZUMO4, MBD2, ADGRA1, CCR3, UNC93B1, UMOD, SRL,
OR2A42, RTBDN, TRAF5, CYP26B1, MAGEA10, HINT1, LRRC38, LCP1, KLK15, ITIH2, EPCIP, TYROBP, FAM186A, GRM5, LMNTD2, NT5C1A, HECTD3, ARL14EPL, CA5A, FMO3, HTR2A, CUTC, RIMS1, SIM2, EDDM3B,
MUC17, SEMA6D, FSIP2, LOC124905976, ZNF35, NHERF4, GJA9, PCDHB6, SEMA3D, ARMC12, LONRF3, TMEM40, NUPR1, GCM2, PPBP, INSM1, KCNH7, ZC3H11B, FAM151A, XPO7, UNC45B, GJB3, KMO, GPR50, JADE2,
MAP3K7CL, TSPAN19, DNAJC7, CIAO2B, ISLR, RNASE6, MRPL4, DPEP2, R3HDM1, S100B, FPR2, AP1M1, H4C14, DNAJC5B, CRYBB3, LAMB4, TBXT, SSH1, SIX3, TEX19, TBX22, PPP1R3A, LDAF1, ZBTB16, C6orf132,
RUMY3, GRIN1, CASQ1, OR14A16, ZMYND12, MAB21L3, LIX1, MEIOB, CFAP184, PROKR2, PCDHB10, OR9H1, NCAM1, MYOM2, CD300LG, C10orf67, MSMP, PGM5, ALOX5AP, MAPK11, NLRP6, LY6H, ST8SIA4, DUSP8, CLEC20A,
PPP1R3G, SP100, FSHR, PTGIR, VCPKMT, CLCN1, ATP6V1B2, MCTS2, RASD1, DZIP3, MS4A4A, CIMAP2, PRSS21, FGF20, AMPD1, GARIN6, AVP, PRSS54, MYF6, BFSP2, FAM3D, QRFP, RDH8, RBIS, ABTB3,
CABP4, ANKRD55, TPPP, MISP3, TMEM95, MNX1, MB, BPIFB1, TCN2, GOLGA6B, HTR3C, TAFAZZIN, LCTL, CSF2RA, HRH4, FAM240A, UGGT2, IL4, ZC4H2, GIPC3, HRG, NUTM2F, SLFN14, CENPL, LRRC3,
ACOX1, PADI6, FRMD7, IP6K3, IFIT2, CASR, TMOD4, SLC26A9

Silenced gene: BCL9L
